# CPC006 VCAP 24H-uk 356618-10.0

Organism: Homo sapiens
Source: Enrichr library LINCS L1000 Chem Pert
Set type: genes differentially expressed after treatment with a drug or compound
Resource: https://clue.io/

Up-regulated or higher (40):
AASS, ACAA2, ADCY2, ADH5, AKAP13, AKT1, ANGPT2, APOE, ARID5B, ATP2A3, ATP6V0C, CACNA1I, CDKN2D, CLCNKB, CNOT7, COCH, CREB3L1, DPF2, DTNA, EID1, FAM222B, HAVCR1, HOXB8, IGHM, MAN2B1,
NET1, NPEPL1, PKIG, POU5F1P4, PRR5, PRX, REEP4, RPA1, RREB1, SNHG20, SOX11, STX1A, SYK, WASHC3, XBP1

Down-regulated or lower (19):
- CBFA2T2 (CBFA2/RUNX1 partner transcriptional co-repressor 2)
- BATF (basic leucine zipper ATF-like transcription factor)
- NAXD (NAD(P)HX dehydratase)
- DDX17 (DEAD-box helicase 17)
- NHLRC2 (NHL repeat containing 2)
- OGFOD3 (2-oxoglutarate and iron dependent oxygenase domain containing 3)
- CDC14B (cell division cycle 14B)
- CAMLG (calcium modulating ligand)
- FRZB (frizzled related protein)
- DLGAP1 (DLG associated protein 1)
- PCLAF (PCNA clamp associated factor)
- DSG2 (desmoglein 2)
- SNTB2 (syntrophin beta 2)
- CA12 (carbonic anhydrase 12)
- NOTCH1 (notch receptor 1)
- CIB2 (calcium and integrin binding family member 2)
- BAHD1 (bromo adjacent homology domain containing 1)
- WDR26 (WD repeat domain 26)
- ARHGAP28 (Rho GTPase activating protein 28)
